Organism: Mus musculus
Source: Enrichr library RummaGEO DrugPerturbations 2025
Set type: genes differentially expressed after treatment with a drug or compound
Resource: https://rummageo.com/

Up-regulated or higher (7):
- Baiap2l1 (BAI1-associated protein 2-like 1)
- Dnah8 (dynein, axonemal, heavy chain 8)
- Glo1 (glyoxalase 1)
- Ifi44l (interferon-induced protein 44 like)
- Mpg (N-methylpurine-DNA glycosylase)
- Msh5 (mutS homolog 5)
- Rps27a (ribosomal protein S27A)

Down-regulated or lower (5):
- Mrpl3 (mitochondrial ribosomal protein L3)
- Tmc4 (transmembrane channel-like gene family 4)
- Tmem254 (transmembrane protein 254)
- Rps18 (ribosomal protein S18)
- Fam234b (family with sequence similarity 234, member B)

Gene list: GSE200189,GSE200255 6 V 2 COCAINE MOUSE
Study: GSE200189, GSE200255
